ADRA2C knockdown 96h A549
Homo sapiens, Enrichr library L1000 Kinase and GPCR Perturbations

Set type: genes differentially expressed after knockdown, knockout, mutation or overexpression of the named gene
Resource: https://clue.io/

Up-regulated or higher (300):
OR11A1, VENTXP1, HIPK3, TAF7L, PSG11, ARHGEF11, VPS53, ZNF81, LOC145678, GPR50, FEZF2, ITGB1, MYO7B, MAP2K5, MAN1A2, XIAP, RARS2, JAK3, MAST2, NIPAL3, SYNJ1, PPFIA3, SLC5A4, RBMXL2, ASCL2,
ADORA1, FRMPD4, KRT35, GNAT3, FETUB, PBRM1, MTUS2, SEMA4F, LLPH, LILRB5, CDH8, GABRQ, OR6A2, GDNF, EVI5, MCF2, GBX1, FAM13C, LATS1, PITPNA, TULP1, DOCK5, SLC6A20, VAV2, OR1A2,
ARSD, TRIM46, ADCY8, MYO5A, FLJ21369, GRIA3, LOC100130354, CCL27, ZNF771, PRDM16, ZSWIM1, GRIK4, GRIK5, OR3A1, CSN2, PCYT1A, GPX5, ZNF614, GIPR, TMC7, WNT1, NCKAP1, TRPC3, GCM1, TAS2R16,
MASP1, MTMR1, P2RY4, KRT38, WNT6, PRKAG2, PHF24, TEF, NEUROG3, ZNF484, ZNF112, SLC49A3, CTIF, XCR1, TNR, GON4L, ZNF225, KCNB1, XYLB, LOC729164, SRPK1, AP4E1, DRD3, LUZP2, PRKN,
LCOR, PRSS50, TRPM3, ERICH1, OR2J2, SLC7A4, SSX7, PRO2964, CRYBA1, URB1, USP53, PDC, VPS13B, API5, WRNIP1, MEGF8, HRH4, MAGI1, PACC1, ETV3, RPL7, ZNF234, GPR75, GRM7, GSG1,
MEAK7, GNAT1, ADAM7, KCNH6, GP6, EPHA5, RPL7A, DGKE, LARP4B, LOC100507164, HS3ST3B1, FKRP, FOXE3, ZNF391, BPY2, ZNF471, SMG7-AS1, LOC100093698, ACTL7A, NOX3, ZNF674, FBXO4, SLC2A4, SMAD5-AS1, SCN8A,
GRIN2B, ATF7, ATP2B3, OR7A17, PPBPP2, CALM2, DMWD, CNGA3, KRTAP4-7, KRT37, PIK3CB, DIAPH2-AS1, TPI1, PURG, F2RL2, GRK4, ITSN1, PYGO1, DNAJC28, INPP5K, PPP4R4, ADAM22, PADI4, RASAL2, CACNA1G,
SLC25A30, RNF17, GNAZ, APC, CHRNB3, NAG18, RPA4, TCP10L3, KRTAP1-3, ZNF343, CDADC1, EEA1, SMIM2, ZNF407, PLA2R1, CRISP1, ACOT8, FZD8, FOXB1, TBX1, VILL, KCNJ14, GRIA1, HEXA-AS1, TLL1,
KCNK15, PRAMEF10, OR7E19P, GDF11, GPR173, HOXA2, KIAA0753, NPVF, IFNA2, TPT1, AKAP6, RFPL1, PDE6H, GP5, KIF5C, ABI3BP, DPYSL4, ZCCHC4, SLC9A5, CADM4, CMKLR2, ACTR8, LINC00588, PTH, KLHL35,
GLRA1, DTNA, TBX10, FOXD3, LINC01558, ZNF221, PDE6C, ID2B, SERPINA3, FBXO41, HOXB8, LOC1720, ARHGEF12, PHLPP2, PDE12, NPY2R, PSMD2, HR44, TRMT44, LAMTOR2, CCDC82, HCN4, RAVER2, SPATA1, CDKL5,
GAS8-AS1, REEP2, PSG3, ZNF550, ABCC9, LBX1, SCN1A, GJA5, ZNF214, ULK4, ZNF460, USP2, SNN, RAB9BP1, PAPOLB, LOC257152, TMPRSS15, CPNE6, PTPN12, RYR2, LOC100131510, LOC100130741, FCGR1A, NR5A1, CNKSR2,
MC2R, SLC25A42, KCNE1, H4C7, RS1, B3GALT5, PTCH2, CRTC1, ABCA11P, GNAO1, OPN1SW, OR7A10, P2RX2, SUGP1, ZNF749, CEBPB, B4GALT6, TMOD2, GRM1, GCNT4, IFNA8, TMEM209, HNF4A, ADGRB3, CABP5

Down-regulated or lower (300):
RPS27, NEK2, AUNIP, LYPLA2P1, TBL1Y, F11, JRK, RPL39, DDX28, CHERP, B4GALT7, CROCCP3, CHRNA10, ABCD4, FRS3, OR7E24, HTR6, H2AC4, GNL3LP1, NAGLU, RARB, GSN-AS1, MTMR2, RPN1, MED18,
NUP214, POLG, MRPS12, WNT8B, MKRN3, FAM66D, SLC37A4, ASCC2, NOL12, ALG12, ZFPL1, KIF2C, TRMO, MUTYH, MRPS34, KIAA0586, RAD51, PCIF1, DNA2, CYP2A13, C10orf95, STIL, AURKC, RNF121, ICMT,
RPL21, KNOP1, FASTKD4, DRG2, TIMM17B, UGDH, NMRK2, PAK4, CCIN, PATJ, PCBD1, TMEM97, ADH5, THOC5, TM2D1, MTNR1A, CDC25B, DERL2, MLL4, GJA8, RNF31, TLE6, GALE, DOHH, RTEL1,
CCHCR1, GTSE1, MDC1, H3C3, DONSON, TMSB10, BNIP1, SMNDC1, KIF22, RIMS1, IGLV6-57, EFCAB11, CENPO, FANCA, CHAF1A, E2F8, POLD1, DNAAF8, CEP250, EEF1AKMT2, BRF2, ADH6, FGF17, DTYMK, KRT83,
ERCC6L, NRF1, SCN5A, LOC100506571, TAF5, CENPM, MIS18A, RACK1, TTC31, SOX14, PPM1G, TIMM50, SPAG5, NCAPG, STMN3, LOC100294145, POM121, CDC25C, NCAPH2, C14ORF56, ARMC7, PISD, PIGO, LOC100507424, IL36A,
TRAIP, NIPSNAP1, C1orf35, IGFLR1, DRD4, LRRC61, DPH2, SLC25A10, KIR2DS5, QPCTL, DMC1, UBE2L3, TIMELESS, A4GALT, FBXL8, MYH7B, EMC9, UPK3A, HERC3, LOC100134713, CENPI, TOP3B, DCLRE1B, SOCS1, LMAN2,
TMEM186, C11orf16, CCNB2, RRP8, TFIP11, METTL13, FCN2, ZNF384, GUCA1B, TADA2A, ANAPC15, DTNB, NR2C1, IFT25, NT5C, CNOT8, RPUSD2, GDF15, PKD2L1, KIF24, S100A5, SNIP1, PRODH2, CACNA1B, GPR4,
S100A4, POLDIP3, RPS15A, NDUFS4, CHAF1B, PLSCR1, DCAF15, RUNX2, NKX6-1, KIF20B, AURKA, YJU2, ASIC3, GMEB1, FSHR, HTR1F, DHODH, HJURP, KRTAP5-9, RAX, TRPC7, NCAPH, CNGB1, TBX6, UCP3,
RPS3A, LSM12, NCR1, SAA3P, SEMA4G, PELP1, E2F1, KDM4D, MASP2, PNMA3, MRPL11, RPS3, ECH1, SNX4, BCKDHB, NPHS1, HSPA1A, STX4, HOXD9, DPYSL2, PAOX, PRSS23, MED8, LYZL6, PQBP1,
ZNF408, RHO, TUBA8, FRG1, RECQL5, HAUS5, DIO3, ZBTB14, NUP54, CACTIN, WDR25, PBX2, RPSA, PPP1R8, EXOSC9, LPAL2, SNX29, DVL2, DUS2, PFN1, GFER, IGHG1, HROB, CDT1, CDK7,
CCNA2, PPIL2, PRPS1L1, RRAGA, SDC1, ANXA2, ZIC4, TPPP, TROAP, TAB1, RAB11FIP3, LOC100507284, NKIRAS2, RIBC2, ANXA4, LZTS1, FASTKD2, FUZ, TMCO1, BUB1, LRRC37BP1, ZMAT5, TMEM208, CSTF1, ADAM20,
GLMN, NDUFA2, NDUFA9, ZKSCAN5, POLQ, C1QBP, TUBA3C, PAX1, VDAC3, ATAD5, COIL, SLC34A1, PKMYT1, EXD3, KANK3, SPC25, MXD3, ASMT, USP49, PLK4, NGDN, HEATR6, LIG3, MRPL33, RPL30
